Gene set: LJP005 MCF7 24H-torin-2-0.37
Species: Homo sapiens
Database: Enrichr library LINCS L1000 Chem Pert
Set type: genes differentially expressed after treatment with a drug or compound
Resource: https://clue.io/

Up-regulated or higher (136):
- KDM5B (lysine demethylase 5B)
- TLE1 (TLE family member 1, transcriptional corepressor)
- FXR1 (FMR1 autosomal homolog 1)
- DEPTOR (DEP domain containing MTOR interacting protein)
- HSD17B11 (hydroxysteroid 17-beta dehydrogenase 11)
- IGBP1 (immunoglobulin binding protein 1)
- COL9A2 (collagen type IX alpha 2 chain)
- MVP (major vault protein)
- POLR1D (RNA polymerase I and III subunit D)
- LETMD1 (LETM1 domain containing 1)
- SPSB3 (splA/ryanodine receptor domain and SOCS box containing 3)
- LOC399491
- MYLIP (myosin regulatory light chain interacting protein)
- ZNF277 (zinc finger protein 277)
- LINC00342 (long independently transcribed non-coding RNA 342)
- SAT1 (spermidine/spermine N1-acetyltransferase 1)
- CDK5RAP3 (CDK5 regulatory subunit associated protein 3)
- CDK19 (cyclin dependent kinase 19)
- FOXO4 (forkhead box O4)
- ANKRD36B (ankyrin repeat domain 36B)
- HBP1 (HMG-box transcription factor 1)
- H2AC6 (H2A clustered histone 6)
- YPEL5 (yippee like 5)
- EIF4B (eukaryotic translation initiation factor 4B)
- ATF4 (activating transcription factor 4)
- BTG1 (BTG anti-proliferation factor 1)
- HLA-E (major histocompatibility complex, class I, E)
- CAMLG (calcium modulating ligand)
- NCK2 (NCK adaptor protein 2)
- TNIP1 (TNFAIP3 interacting protein 1)
- NOP53 (NOP53 ribosome biogenesis factor)
- NUPR1 (nuclear protein 1, transcriptional regulator)
- CDC14B (cell division cycle 14B)
- NBR1 (NBR1 autophagy cargo receptor)
- SH3YL1 (SH3 and SYLF domain containing 1)
- RSRP1 (arginine and serine rich protein 1)
- MTSS1 (MTSS I-BAR domain containing 1)
- PARP6 (poly(ADP-ribose) polymerase family member 6)
- CCNB1IP1 (cyclin B1 interacting protein 1)
- PIK3IP1 (phosphoinositide-3-kinase interacting protein 1)
- TMEM140 (transmembrane protein 140)
- STX1A (syntaxin 1A)
- SPATA20 (spermatogenesis associated 20)
- SULF1 (sulfatase 1)
- CRISP3 (cysteine rich secretory protein 3)
- TSC22D3 (TSC22 domain family member 3)
- DUSP1 (dual specificity phosphatase 1)
- CALCOCO1 (calcium binding and coiled-coil domain 1)
- WDR45 (WD repeat domain 45)
- MBTPS1 (membrane bound transcription factor peptidase, site 1)
- GCC2 (GRIP and coiled-coil domain containing 2)
- BIK (BCL2 interacting killer)
- IFRD1 (interferon related developmental regulator 1)
- CST1 (cystatin SN)
- PDLIM5 (PDZ and LIM domain 5)
- POLD4 (DNA polymerase delta 4, accessory subunit)
- MTMR11 (myotubularin related protein 11)
- SMAD3 (SMAD family member 3)
- IRS2 (insulin receptor substrate 2)
- UBXN1 (UBX domain protein 1)
- WIPI1 (WD repeat domain, phosphoinositide interacting 1)
- EEIG1 (estrogen-induced osteoclastogenesis regulator 1)
- MGLL (monoglyceride lipase)
- MARF1 (meiosis regulator and mRNA stability factor 1)
- KLHL24 (kelch like family member 24)
- PKD1P1 (polycystin 1, transient receptor potential channel interacting pseudogene 1)
- ITGB5 (integrin subunit beta 5)
- CAMK2N1 (calcium/calmodulin dependent protein kinase II inhibitor 1)
- ABCC3 (ATP binding cassette subfamily C member 3)
- ZNF91 (zinc finger protein 91)
- RB1CC1 (RB1 inducible coiled-coil 1)
- KCNN4 (potassium calcium-activated channel subfamily N member 4)
- SNHG32 (small nucleolar RNA host gene 32)
- RALGDS (ral guanine nucleotide dissociation stimulator)
- N4BP2L1 (NEDD4 binding protein 2 like 1)
- FOXN3 (forkhead box N3)
- DDIT3 (DNA damage inducible transcript 3)
- PLIN2 (perilipin 2)
- PILRB (paired immunoglobin like type 2 receptor beta)
- RIOK3 (RIO kinase 3)
- SPOCK1 (SPARC (osteonectin), cwcv and kazal like domains proteoglycan 1)
- NPIPA1 (nuclear pore complex interacting protein family member A1)
- N4BP2L2 (NEDD4 binding protein 2 like 2)
- ADM (adrenomedullin)
- TXNIP (thioredoxin interacting protein)
- KDM3A (lysine demethylase 3A)
- WHRN (whirlin)
- GADD45A (growth arrest and DNA damage inducible alpha)
- MT1X (metallothionein 1X)
- HECA (HECA ribonucleoprotein granule regulator)
- CCNG2 (cyclin G2)
- SLC6A15 (solute carrier family 6 member 15)
- PDGFA (platelet derived growth factor subunit A)
- MINDY1 (MINDY lysine 48 deubiquitinase 1)
- CCDC28A (coiled-coil domain containing 28A)
- ERBB3 (erb-b2 receptor tyrosine kinase 3)
- DEPP1 (DEPP autophagy regulator 1)
- GOLGA8A (golgin A8 family member A)
- SNCA (synuclein alpha)
- AMIGO2 (adhesion molecule with Ig like domain 2)
- TRA2A (transformer 2 alpha homolog)
- GABARAPL1 (GABA type A receptor associated protein like 1)
- TIMP3 (TIMP metallopeptidase inhibitor 3)
- CD44 (CD44 molecule (IN blood group))
- KLF9 (KLF transcription factor 9)
- BAZ2B (bromodomain adjacent to zinc finger domain 2B)
- PNRC1 (proline rich nuclear receptor coactivator 1)
- CTDSP2 (CTD small phosphatase 2)
- ISG20 (interferon stimulated exonuclease gene 20)
- FAXDC2 (fatty acid hydroxylase domain containing 2)
- GBP2 (guanylate binding protein 2)
- HMOX1 (heme oxygenase 1)
- MYO1D (myosin ID)
- NDRG1 (N-myc downstream regulated 1)
- HES1 (hes family bHLH transcription factor 1)
- MXI1 (MAX interactor 1, dimerization protein)
- CREBL2 (cAMP responsive element binding protein like 2)
- GSDMB (gasdermin B)
- H2AC25 (H2A clustered histone 25)
- APOD (apolipoprotein D)
- RAP1GAP (RAP1 GTPase activating protein)
- GPNMB (glycoprotein nmb)
- SRSF7 (serine and arginine rich splicing factor 7)
- TXNL4B (thioredoxin like 4B)
- IGFBP3 (insulin like growth factor binding protein 3)
- HOOK2 (hook microtubule tethering protein 2)
- GADD45B (growth arrest and DNA damage inducible beta)
- KLF11 (KLF transcription factor 11)
- INPP4B (inositol polyphosphate-4-phosphatase type II B)
- SOD2 (superoxide dismutase 2)
- VAT1 (vesicle amine transport 1)
- RND3 (Rho family GTPase 3)
- QPCT (glutaminyl-peptide cyclotransferase)
- ST6GALNAC2 (ST6 N-acetylgalactosaminide alpha-2,6-sialyltransferase 2)
- OPTN (optineurin)
- MARCHF8 (membrane associated ring-CH-type finger 8)

Down-regulated or lower (98):
ABCD3 AGT ALDOC ASF1B ATAD2 B3GNT1 BRCA1 CCNA2 CCND1 CCNE2 CCNF CDC42 CDC6 CDCA4 CDK1 CSE1L CSTA DCK DCTPP1 DCXR DHCR24 DHCR7 DTL EBP EIF4E
ENO1 FABP5 FAH FASN FEN1 GALE GINS1 GINS2 H2AX HMGCS1 HOPX HPRT1 HSPA14 HSPA8 HSPB8 KRT5 LAGE3 LMNB1 MAK16 MCAM MCM10 MCM2 MCM4 MCM5 MCM6
MRPL12 MYBL1 MYBL2 MYCBP NAT1 NCAPD3 NOLC1 NR2F6 PAICS PBK PCNA PGC PNP POLE2 POLR3K PPIF PRPS1 PTGDS PTHLH RAD51C RANBP1 RBBP8 RFC3 RFC4 RPIA
RRM1 RRM2 SFN SKP2 SLC39A8 SLPI SNRNP25 SORD SPARCL1 STIP1 SUV39H1 TFDP1 TFRC TK1 TMEM47 TMPO TRIP13 TUBG1 TYMS UBR7 UGT2B28 VRK1 ZWINT
